# CPC010 HA1E 6H-BRD-K92317137-10.0

Organism: Homo sapiens
Source: Enrichr library LINCS L1000 Chem Pert
Set type: genes differentially expressed after treatment with a drug or compound
Resource: https://clue.io/

Up-regulated or higher (76):
- ABCA1 (ATP binding cassette subfamily A member 1)
- ACTL7A (actin like 7A)
- ADH5 (alcohol dehydrogenase 5 (class III), chi polypeptide)
- AHCYL2 (adenosylhomocysteinase like 2)
- AKR1B1 (aldo-keto reductase family 1 member B)
- ANKRA2 (ankyrin repeat family A member 2)
- ANXA4 (annexin A4)
- APEH (acylaminoacyl-peptide hydrolase)
- APMAP (adipocyte plasma membrane associated protein)
- APOO (apolipoprotein O)
- ARHGAP33 (Rho GTPase activating protein 33)
- ARHGAP35 (Rho GTPase activating protein 35)
- ATP5MJ (ATP synthase membrane subunit j)
- ATP6V1E1 (ATPase H+ transporting V1 subunit E1)
- ATXN1 (ataxin 1)
- AURKA (aurora kinase A)
- BATF (basic leucine zipper ATF-like transcription factor)
- BEX4 (brain expressed X-linked 4)
- CACNA1I (calcium voltage-gated channel subunit alpha1 I)
- CAPRIN1 (cell cycle associated protein 1)
- CASP1 (caspase 1)
- CBFA2T2 (CBFA2/RUNX1 partner transcriptional co-repressor 2)
- CD44 (CD44 molecule (IN blood group))
- CDC14B (cell division cycle 14B)
- COPZ2 (coat protein complex I subunit zeta 2)
- CTRB2 (chymotrypsinogen B2)
- CYTH1 (cytohesin 1)
- DAP (death associated protein)
- DCAF11 (DDB1 and CUL4 associated factor 11)
- DICER1 (dicer 1, ribonuclease III)
- DSG2 (desmoglein 2)
- EDEM3 (ER degradation enhancing alpha-mannosidase like protein 3)
- EN1 (engrailed homeobox 1)
- ENPP1 (ectonucleotide pyrophosphatase/phosphodiesterase 1)
- EPS8 (EGFR pathway substrate 8, signaling adaptor)
- FAIM (Fas apoptotic inhibitory molecule)
- FKBP1A (FKBP prolyl isomerase 1A)
- GTF2E2 (general transcription factor IIE subunit 2)
- HSPH1 (heat shock protein family H (Hsp110) member 1)
- HTR3A (5-hydroxytryptamine receptor 3A)
- HTR5A (5-hydroxytryptamine receptor 5A)
- IFT122 (intraflagellar transport 122)
- IGHM (immunoglobulin heavy constant mu)
- INE1 (inactivation escape 1)
- ITGA2B (integrin subunit alpha 2b)
- ITGB3 (integrin subunit beta 3)
- ITGB4 (integrin subunit beta 4)
- JAK3 (Janus kinase 3)
- KCNJ12 (potassium inwardly rectifying channel subfamily J member 12)
- LIMCH1 (LIM and calponin homology domains 1)
- LOX (lysyl oxidase)
- MAU2 (MAU2 sister chromatid cohesion factor)
- MBNL1 (muscleblind like splicing regulator 1)
- MELK (maternal embryonic leucine zipper kinase)
- NPBWR2 (neuropeptides B and W receptor 2)
- NPY (neuropeptide Y)
- NR0B1 (nuclear receptor subfamily 0 group B member 1)
- NR0B2 (nuclear receptor subfamily 0 group B member 2)
- NR2F6 (nuclear receptor subfamily 2 group F member 6)
- OTOF (otoferlin)
- PHGDH (phosphoglycerate dehydrogenase)
- PKP3 (plakophilin 3)
- PMP22 (peripheral myelin protein 22)
- PNLIPRP2 (pancreatic lipase related protein 2 (gene/pseudogene))
- PPP2R5D (protein phosphatase 2 regulatory subunit B'delta)
- PTK2B (protein tyrosine kinase 2 beta)
- PTPRF (protein tyrosine phosphatase receptor type F)
- RAD50 (RAD50 double strand break repair protein)
- RARB (retinoic acid receptor beta)
- REG1CP (regenerating family member 1 gamma, pseudogene)
- ST3GAL6 (ST3 beta-galactoside alpha-2,3-sialyltransferase 6)
- ST8SIA2 (ST8 alpha-N-acetyl-neuraminide alpha-2,8-sialyltransferase 2)
- TLCD3A (TLC domain containing 3A)
- UTP14A (UTP14A small subunit processome component)
- WASHC3 (WASH complex subunit 3)
- ZNF586 (zinc finger protein 586)

Down-regulated or lower (26):
ACOX3 APBB2 ASS1 ATP6V0C ATP6V0E1 ATP8A1 ATP9A BBS7 BMP2K BRD4 CASP3 CDK9 COPB2 CPNE6 EGFR FBXO11 HSPA1A IL6 JADE2 JMJD6 LSR NUP133 PIK3R4 RADX SHB
SUGCT
